Set: SBI-0640756_C32
Species: Homo sapiens
Database: Harmonizome dataset Tahoe Therapeutics Tahoe 100M Perturbation Atlas
Description: SBI-0640756 perturbation in C32 cell line (Tahoe Therapeutics)
Set type: drug perturbation
Association: gene-drug perturbation associations by differential expression of gene following drug perturbation
Measurement: gene expression by RNA-seq

Increased expression (100):
HSP90AB1 VIM HSP90B1 VGF ENO1 HSP90AA1 IGFBP3 AKAP12 PTMA EGR1 LOC112694756 B2M PKM HSPA5 FTL SEM1 PDIA4 RPL37A PRRC2C HLA-B GOLGA4 MT2A RPS12 AKAP9 INSIG1
NAMPT SRRM2 TPT1 CD74 IFI16 POLR2A ASAP1 CALR CTNND1 MCL1 RPL4 SERPINE2 PABPC1 PPP1R15A APLP2 CALM1 TPR JMJD1C LUC7L3 SPTBN1 TAGLN2 LDHA ATP1A4 LGALS1 RRBP1
BRD2 IFITM3 NOS1AP SEPTIN7 EIF1 PCLO ITGA3 HNRNPA2B1 ENO2 MDM2 RPLP1 WSB1 YBX1 SKP1 IER3 RBM39 ARPC1B RPL31 JUN HLA-A TMSB10 IGF2BP2 RPL12 RBM33 ANXA2
RPS6 BTG1 CUL1 TNIK S100A6 RAB7A BNIP3 TRIM9 ABL2 IFI6 RPS3 FUS MDGA2 MACF1 BZW2 P4HB LMNA RPS8 KMT2E ATP5F1B BDP1 KPNB1 RPS19 ABTB2 DDIT4

Decreased expression (100):
- FN1 (fibronectin 1)
- GAPDH (glyceraldehyde-3-phosphate dehydrogenase)
- IMMP2L (inner mitochondrial membrane peptidase subunit 2)
- NDRG1 (N-myc downstream regulated 1)
- MAGI2 (membrane associated guanylate kinase, WW and PDZ domain containing 2)
- NLGN1 (neuroligin 1)
- RUNX1 (RUNX family transcription factor 1)
- ITPR2 (inositol 1,4,5-trisphosphate receptor type 2)
- LEF1 (lymphoid enhancer binding factor 1)
- RBMS3 (RNA binding motif single stranded interacting protein 3)
- UBR5 (ubiquitin protein ligase E3 component n-recognin 5)
- TRIM2 (tripartite motif containing 2)
- ESYT2 (extended synaptotagmin 2)
- A2M (alpha-2-macroglobulin)
- GPC6 (glypican 6)
- CHSY1 (chondroitin sulfate synthase 1)
- OXR1 (oxidation resistance 1)
- ITPR1 (inositol 1,4,5-trisphosphate receptor type 1)
- FBXL7 (F-box and leucine rich repeat protein 7)
- PCDH7 (protocadherin 7)
- MKLN1 (muskelin 1)
- TMTC2 (transmembrane O-mannosyltransferase targeting cadherins 2)
- PTK2 (protein tyrosine kinase 2)
- PTPRJ (protein tyrosine phosphatase receptor type J)
- TANC2 (tetratricopeptide repeat, ankyrin repeat and coiled-coil containing 2)
- SLC5A3 (solute carrier family 5 member 3)
- TMEM123 (transmembrane protein 123)
- PTPN12 (protein tyrosine phosphatase non-receptor type 12)
- TNFRSF19 (TNF receptor superfamily member 19)
- CENPF (centromere protein F)
- PRELID2 (PRELI domain containing 2)
- CDK14 (cyclin dependent kinase 14)
- AHNAK (AHNAK nucleoprotein)
- FRMD4A (FERM domain containing 4A)
- TMEM178B (transmembrane protein 178B)
- NBAS (NBAS subunit of NRZ tethering complex)
- ZMYND8 (zinc finger MYND-type containing 8)
- CLMN (calmin)
- GDF15 (growth differentiation factor 15)
- AHR (aryl hydrocarbon receptor)
- BPNT2 (3'(2'), 5'-bisphosphate nucleotidase 2)
- NAV2 (neuron navigator 2)
- PLA2G4A (phospholipase A2 group IVA)
- DIAPH2 (diaphanous related formin 2)
- ANO6 (anoctamin 6)
- EGLN1 (egl-9 family hypoxia inducible factor 1)
- CPEB2 (cytoplasmic polyadenylation element binding protein 2)
- MACROD2 (mono-ADP ribosylhydrolase 2)
- TANC1 (tetratricopeptide repeat, ankyrin repeat and coiled-coil containing 1)
- LRAT (lecithin retinol acyltransferase)
- KDM2A (lysine demethylase 2A)
- FRMD6 (FERM domain containing 6)
- SDC2 (syndecan 2)
- PAFAH1B1 (platelet activating factor acetylhydrolase 1b regulatory subunit 1)
- ATXN1 (ataxin 1)
- MARK3 (microtubule affinity regulating kinase 3)
- PIAS2 (protein inhibitor of activated STAT 2)
- PITPNC1 (phosphatidylinositol transfer protein cytoplasmic 1)
- PHF21A (PHD finger protein 21A)
- NPAS2 (neuronal PAS domain protein 2)
- VPS13B (vacuolar protein sorting 13 homolog B)
- IL6ST (interleukin 6 cytokine family signal transducer)
- CD109 (CD109 molecule)
- PDE4B (phosphodiesterase 4B)
- FOXJ3 (forkhead box J3)
- AHCYL2 (adenosylhomocysteinase like 2)
- TPD52 (tumor protein D52)
- ITGB3 (integrin subunit beta 3)
- AKAP6 (A-kinase anchoring protein 6)
- BCAS3 (BCAS3 microtubule associated cell migration factor)
- ANKRD28 (ankyrin repeat domain 28)
- AGAP1 (ArfGAP with GTPase domain, ankyrin repeat and PH domain 1)
- IGFBP5 (insulin like growth factor binding protein 5)
- PHLDA1 (pleckstrin homology like domain family A member 1)
- HMCN1 (hemicentin 1)
- GHR (growth hormone receptor)
- SMG1 (SMG1 nonsense mediated mRNA decay associated PI3K related kinase)
- AOPEP (aminopeptidase O (putative))
- PPFIA4 (PPFI scaffold protein A4)
- FMN1 (formin 1)
- DPYD (dihydropyrimidine dehydrogenase)
- KIF13A (kinesin family member 13A)
- DCT (dopachrome tautomerase)
- GSK3B (glycogen synthase kinase 3 beta)
- EHBP1 (EH domain binding protein 1)
- JAZF1 (JAZF zinc finger 1)
- OSMR (oncostatin M receptor)
- SPRED1 (sprouty related EVH1 domain containing 1)
- COL19A1 (collagen type XIX alpha 1 chain)
- C10orf90 (chromosome 10 open reading frame 90)
- CDK19 (cyclin dependent kinase 19)
- CNOT2 (CCR4-NOT transcription complex subunit 2)
- SCFD2 (sec1 family domain containing 2)
- DOCK7 (dedicator of cytokinesis 7)
- PDE10A (phosphodiesterase 10A)
- PLCB1 (phospholipase C beta 1)
- C1orf21 (chromosome 1 open reading frame 21)
- NHSL1 (NHS like 1)
- CAPZA2 (capping actin protein of muscle Z-line subunit alpha 2)
- CTBP2 (C-terminal binding protein 2)
